Gene list: Genes Down-Regulated In Cortex Of HdhQ175 Mice GSE89505
Species: Homo sapiens
Database: Enrichr library HDSigDB Human 2021
Study: GSE89505
Set type: gene signatures collected for Huntington's disease research
Resource: https://www.hdinhd.org/

Genes (1075):
ABCA17P, ABCC12, ABI3BP, ACAA1, ACKR2, ACRBP, ACTA1, ACVR1C, ADAM1B, ADAM33, ADAM8, ADAMTS13, ADGRD1, ADGRF2P, ADGRF4, ADGRG6, ADORA2A, ADRA2B, ADRB3, AGER, AGMAT, AGT, AIFM3, AK8, AKAP14,
AKR1C1, AKR1C2, AKR1C3, AKR1C4, ALDOC, ALKAL2, ALLC, ALOX12B, ALPK3, AMH, AMY1A, AMY1B, AMY1C, AMY2A, AMY2B, ANKK1, ANKRD22, ANKRD33B, ANKRD53, ANKRD63, ANO2, ANO3, ANXA10, AOAH, AOC2,
AP1G2, APOC3, APOL6, APOLD1, AQP7, AQP7B, AQP7P3, ARC, ARG2, ARHGAP10, ARHGEF39, ARID3B, ARID3C, ARL4D, ARPP19, ARPP21, ARR3, ARSI, ASB11, ASB9, ASIC3, ASPNAT, ASPRV1, ATP2B2, ATP6V1C2,
ATRAID, AVIL, AVP, AVPR2, B3GNT8, B4GALNT3, BAIAP2, BAIAP2L2, BAMBI, BATF3, BAZ1A, BBLN, BCL2L15, BGLAP, BHLHE40, BHMT2, BMP1, BNIPL, BSPH1, BSPRY, BTBD16, BTG2, C1QL2, C1QTNF9, C1QTNF9B,
C2CD4C, C4A, C4B, C4BPA, C4B_2, CA11, CA12, CA3, CA9, CABLES1, CABP1, CABP4, CABP7, CABYR, CACNG1, CAMK1G, CAMK2A, CAMK2N1, CAMK4, CAMKK1, CAMKK2, CARTPT, CATSPERG, CATSPERZ, CBR1,
CBR3, CCDC121, CCDC134, CCDC183, CCDC188, CCDC3, CCER1, CCKBR, CCL25, CCN1, CCN2, CCN4, CCR6, CD160, CD164L2, CD209, CD4, CD6, CD7, CD72, CDC25B, CDC50CP, CDCP1, CDH24, CDIPTOSP,
CDK3, CDKN1A, CEACAM1, CEACAM21, CEACAM5, CEACAM6, CEACAM7, CEBPA, CENPA, CENPW, CES1, CES1P1, CFAP100, CFAP300, CFAP74, CFAP92, CFP, CGAS, CHAT, CHI3L1, CHN1, CHRDL2, CHRM3, CHRM4, CHRNA5,
CHRNA6, CHRNB3, CHST4, CIART, CIITA, CIMAP1A, CISH, CITED1, CITED4, CLCF1, CLCN1, CLDN15, CLDN22, CLDN24, CLDN3, CLEC11A, CLEC12A, CLEC18A, CLEC18B, CLEC18C, CLSPN, CNGA2, COCH, COL15A1, COL20A1,
COL24A1, COL6A1, COL6A4P1, COL6A4P2, COL6A5, COX6A2, CPA4, CPLX2, CPLX3, CPN1, CPNE5, CPNE9, CPT1B, CRH, CRHBP, CRIP2, CRIP3, CRYBG2, CTH, CTLA4, CTXND1, CXCL14, CYP11A1, CYP27B1, CYP2A13,
CYP2A6, CYP2A7, CYP2C23P, CYP2D6, CYP2D7, CYP2F1, CYP2F2P, CYP2T1P, CYP4F11, CYP4F12, CYP4F2, CYP4F3, CYP8B1, DBP, DCDC2C, DDIT4, DDIT4L, DDN, DEFB1, DEFB115, DEGS1, DERL3, DGAT2L6, DGKZ, DIO2,
DIO3, DLEC1, DLX6, DLX6-AS1, DMC1, DMKN, DMP1, DMPK, DNAAF1, DNAAF11, DNAH1, DNAJC21, DNASE1L2, DNHD1, DOC2GP, DOK3, DRAM1, DRC11L, DRC5, DRD1, DRD2, DRD3, DRD4, DRD5, DSG1,
DUSP1, DUSP13B, DUSP14, DUSP2, DUSP4, DUSP5, DUSP6, ECEL1, EFCAB6, EFHD2, EGR1, EGR2, EGR3, ENC1, ENDOU, EPGN, EPHA10, EPHA8, EPOP, EPOR, EPYC, ERFE, ERMAP, ERVFRD-1, ESPNL,
ESRRB, ESYT3, ETNK2, ETNPPL, EVA1A, EVC, EVC2, F3, FA2H, FABP4, FAM107A, FAM163A, FAM186A, FAM186B, FAM43A, FAM78A, FAM90A1, FAM90A10, FAM90A12, FAM90A13, FAM90A14, FAM90A15, FAM90A16, FAM90A17, FAM90A18,
FAM90A19, FAM90A20, FAM90A22, FAM90A23, FAM90A24, FAM90A26, FAM90A27P, FAM90A2P, FAM90A5, FAM90A7, FAM90A8, FAM90A9, FATE1, FBXW12, FBXW7, FCN1, FCN2, FCRLA, FFAR3, FGF16, FGF17, FGF3, FGGY, FHAD1, FIBCD1,
FKBP5, FMO2, FNDC8, FOS, FOSL2, FPR1, FRMD6, FST, FSTL4, FUT2, FUT2BP, FUT7, FXYD3, FXYD5, FZD10-AS1, GABRD, GALNT15, GALR2, GAS2L2, GBX1, GCH1, GCNT4, GDNF, GDPD3, GDPD5,
GEM, GFRA2, GFY, GIPC2, GJB6, GLP2R, GLRA1, GLT8D2, GLUL, GNG7, GNRH1, GOLM1, GP1BA, GP1BB, GPAT2, GPD1, GPR139, GPR153, GPR3, GPR42, GPR6, GPR83, GPR88, GPRIN3, GPT,
GPX6, GRAMD2A, GRAP2, GRID2IP, GRIFIN, GRK1, GRM2, GRM3, GRM4, GSG1L, GSTA1, GSTA2, GSTA3, GSTA5, GSTM1, GSTM2, GSTM5, GUCA1B, GUCY1A1, GUCY2C, GUCY2GP, GXYLT2, HAPLN1, HBEGF, HEPH,
HERC6, HES3, HIF3A, HIPK4, HJV, HLF, HOMER1, HPN, HRH3, HRK, HS3ST3A1, HS3ST3B1, HSD17B14, HSD3B1, HSD3B2, HSH2D, HSPA1A, HSPA1B, HSPB1, HTR1B, HTR1D, HTR2A, HTR3A, HTR4, HTR6,
HTRA1, HTRA4, HTT, ID4, IDO1, IDO2, IER2, IER5L, IFI27, IFI27L1, IFI27L2, IGFBP4, IGFN1, IGHG1, IGHG2, IGHG3, IGHG4, IGHM, IGSF9B, IHH, IKZF3, IL11RA, IL20RA, IL22RA1, IL2RB,
IL33, IL36G, IMPG1, INF2, INHBA, INKA2, INMT, INSIG1, INSL5, INSL6, INTS7, IP6K3, IQCM, IRGC, ISM1, ITGA10, ITGA11, ITGA9, ITGAL, ITIH3, ITPKA, JAML, JDP2, JSRP1, JUNB,
KALRN, KASH5, KCNA1, KCNA5, KCNC3, KCNH3, KCNH4, KCNH5, KCNIP2, KCNJ5, KCNK13, KCNK4, KCNK5, KCTD1, KCTD16, KERA, KHDC3L, KIF17, KIF23, KIRREL2, KLF10, KLF2, KLF4, KLHDC7A, KLHL17,
KLHL40, KNSTRN, KRT17, KRT222, KRT72, KRT73, KRT80, KRT9, KRTCAP3, LAMP5, LAT, LCAT, LDHD, LENEP, LGALS4, LGALS7, LGALS7B, LGI4, LIF, LINGO1, LINGO3, LIPG, LMO1, LPAR2, LPCAT2BP,
LPL, LRATD1, LRATD2, LRG1, LRRC10B, LRRC26, LRRC32, LRRC37A, LRRC37A2, LRRC37A3, LRRC37B, LRRC74B, LRTM1, LSM7, LSP1, LTBP2, LY6D, LY6G5B, LYNX1, LYNX1-SLURP2, LYRM7, LYZL4, LZTS3, MAFA, MAJIN,
MAL, MALAT1, MALL, MANSC4, MAP3K14, MAP3K6, MAPK12, MAPK4, MAS1, MASP2, MAST3, MATN2, MATN3, MC3R, MC4R, MCHR1, MDFIC2, MEGF11, MEI1, MELK, MELTF, MERTK, METRNL, METTL17, MFGE8,
MGP, MICOS10-NBL1, MIR124-1HG, MIR155HG, MISP, MMEL1, MMP17, MMP21, MOBP, MOCOS, MORC2, MPL, MPZ, MPZL2, MROH5, MROH8, MSANTD1, MSLNL, MT1X, MT2A, MUC2, MUC3A, MUC3B, MXD3, MXRA7,
MYBL2, MYBPC3, MYH1, MYH2, MYH4, MYH6, MYH7, MYH7B, MYL4, MYLK3, MYO15A, MYO15B, MYO1A, MYO3B, MYO5C, MYO7B, MYOD1, MYOT, NAIP, NAT8, NAT8B, NBL1, NDRG2, NECAB2, NET1,
NEU2, NEXN, NGEF, NGFR, NHLRC4, NIBAN3, NKD2, NKX3-1, NLRC3, NLRP6, NMB, NMRK2, NOD2, NOS1AP, NOXRED1, NPAS4, NPC1L1, NPHS1, NPL, NPPC, NPSR1, NPTX2, NPTXR, NPY, NPY2R,
NR1D1, NR4A1, NR4A3, NREP, NRN1L, NRTN, NTNG2, NTRK1, NUPR1, NXF2, NXF2B, NXPH3, OACYLP, OBSCN, ODAD3, ODF4, OPRD1, OPRK1, OR2Y1, OR4D1, OR51E2, OR52W1, OSCAR, OTOF, OTOP2,
OVGP1, OXGR1, OXT, P2RX3, P2RY4, PAMR1, PAPPA, PATL2, PCARE, PCK1, PCP4, PCP4L1, PCSK9, PDE10A, PDE6G, PDE7B, PDIA5, PDP1, PDYN, PDZD2, PENK, PER1, PER2, PER3, PERM1,
PGAM2, PGLYRP1, PHEX, PHF11, PHF21B, PHOX2A, PIF1, PIM1, PIP5KL1, PITPNM2, PIWIL2, PKHD1, PKHD1L1, PKP1, PLA2G3, PLA2G4C, PLCH2, PLEKHA2, PLEKHA4, PLEKHG4, PLEKHN1, PLET1, PLG, PLIN1, PLK1,
PLK5, PLPP3, PMCH, PMCHL1, PMCHL2, PMEPA1, PMP2, PNMT, PNPLA1, PODN, POLN, POP5, POPDC2, PPP1R14D, PPP1R16B, PPP1R1A, PPP1R1B, PPP4R4, PRADC1, PRICKLE3, PRLHR, PRODH, PROSER2, PRR15L, PRSS22,
PRSS23, PRSS33, PRSS41, PRSS53, PRX, PSG1, PSG3, PSG4, PSG6, PSG7, PSG8, PSG9, PSORS1C2, PSTPIP2, PTCH2, PTGES3L, PTGIS, PTGS2, PTHLH, PTK6, PTPN7, PTPRVP, PTTG1IP2, QRFPR, RAB25,
RAMP3, RASD1, RASD2, RASGRF2, RASGRP2, RASL10A, RASL11A, RASSF7, RBM20, RCVRN, REC8, RETN, RFC5, RFLNB, RGS11, RGS16, RGS20, RGS4, RGS8, RGS9, RHBDL3, RHCG, RHO, RILPL1, RIN1,
RNF207, RNF39, ROBO3, ROR1, RPH3A, RPL3L, RPS6KA2, RREB1, RSPH10B, RSPH10B2, RSPO1, RTL1, RTN4R, RTP1, RYR1, S100A3, S1PR1, SAA1, SAA2, SACK1A, SACK1D, SAMD3, SAP25, SATL1, SAXO1,
SBK3, SCN10A, SCN4B, SCNN1G, SCRT2, SCUBE1, SCX, SDCBP2, SDF2L1, SDK2, SDR9C7, SDS, SEBOX, SEC14L1, SEC14L3, SELENOV, SEMA3F, SEMA4A, SEMA7A, SEPTIN5, SERPINA9, SERPINB6, SERTAD1, SFN, SFTPC,
SGCA, SGK1, SH3BP1, SH3RF2, SHCBP1L, SHH, SHKBP1, SIK1, SIPA1L1, SLA2, SLC10A4, SLC13A5, SLC15A1, SLC17A9, SLC1A2, SLC23A3, SLC24A2, SLC24A4, SLC26A5, SLC27A3, SLC27A5, SLC28A1, SLC30A2, SLC34A1, SLC35D3,
SLC38A8, SLC39A2, SLC39A5, SLC43A1, SLC4A11, SLC4A4, SLC5A4, SLC5A7, SLC60A2, SLC6A16, SLC9A3, SLC9A4, SLC9A5, SLCO2A1, SMIM3, SMIM35, SNAI3, SNTB2, SOCS3, SOHLH1, SORCS3, SOWAHB, SP110, SPA17, SPAG5,
SPATA19, SPATA21, SPATA2L, SPATA3, SPEM1, SPINK5, SPINK8, SPMAP2, SPOCD1, SPRR1A, SPRR1B, SPX, SRPX, SSC5D, SSTR5, ST8SIA2, STAB2, STAC, STAC3, STAP2, STARD8, STC1, STK32B, STRA6LP, STRIP2,
SULT1A1, SULT1A2, SULT1A3, SULT1A4, SULT2A1, SUSD2, SV2C, SYCE1L, SYCP2, SYNDIG1L, SYNE4, SYNGR4, SYNPO, SYT12, SYT2, SYTL1, TAC1, TAFA1, TAMALIN, TBC1D2, TBC1D4, TCAP, TCF7, TECTB, TESC,
TGFBR3L, TGM4, THEM6, THPO, THRSP, TIMP4, TIPARP, TLCD3A, TM6SF2, TMC4, TMEM114, TMEM200B, TMEM236, TMEM40, TMEM52, TMPRSS6, TMPRSS9, TMT1A, TNFRSF10A, TNFRSF10B, TNFRSF10C, TNFRSF10D, TNFRSF25, TNFRSF4, TNFRSF8,
TNFSF13, TNN, TNNC1, TNNI2, TNNI3, TPO, TRABD2B, TRAIP, TRANK1, TRARG1, TRAT1, TRH, TRIB1, TRIB3, TRIM40, TRIM43, TRIM43B, TRIM49, TRIM49B, TRIM49C, TRIM49D1, TRIM49D2, TRIM51, TRIM51G, TRIM54,
TRIM64, TRIM64B, TRIM64C, TRIM72, TRIM77, TRPC6, TRPV1, TSBP1, TSC22D3, TSPAN11, TSPEAR, TTLL11, TTLL3, TTPA, TYRO3, UBAP1L, UGT1A6, UNC13C, UNC13D, UPB1, UPK1A, URAHP, USH1C, UTP14A, UTP14C,
VAMP1, VDR, VIP, VRTN, VTCN1, VWA7, WFIKKN1, WFS1, WIPF3, WNK4, WNT10B, WNT4, WNT8B, XDH, YJEFN3, ZBTB16, ZFPM1, ZGLP1, ZMYND8, ZNF136, ZNF268, ZNF333, ZNF484, ZNF878, ZP1
